# Entecavir (monohydrate)_HCT15

Organism: Homo sapiens
Source: Harmonizome dataset Tahoe Therapeutics Tahoe 100M Perturbation Atlas
Set type: drug perturbation
Association: gene-drug perturbation associations by differential expression of gene following drug perturbation
Measurement: gene expression by RNA-seq

Entecavir (monohydrate) perturbation in HCT15 cell line (Tahoe Therapeutics)

Increased expression (100):
PTMA, HSPA5, EIF1, FTL, GOLGA4, RBPJ, LDHA, RPL35A, TMSB10, HSPD1, P4HB, ERO1A, RPL23, PABPC1, TTC3, HSP90AB1, SRP54, HSP90AA1, IARS1, EEF2, PCBP2, CNOT2, ZNF292, RPS8, LOC112694756,
ZCCHC7, RPS6, GOLGA2, UBC, RPS24, TPT1, HNRNPU, NUP58, RBM25, RPLP0, SUCO, SLC7A11, PTBP3, WDR45B, UFM1, NOP58, GARS1, INSIG2, KRT8, TMBIM6, LMAN1, PNISR, LDHB, FTH1, RHOA,
TRA2A, COPB2, RNMT, RPL8, MON2, TUBB, SEC31A, DLG1, ATF4, HSPA9, KPNB1, FOXO3, SREK1, EEF1G, MATR3, UBA6, BIRC6, FNDC3B, SLC25A36, EIF2S2, RPL11, RARS1, SETD5, MIMS1, RPL30,
GNAS, TNKS, COG5, YBX1, RACK1, ARF1, TMF1, PDIA3, LCORL, SEC22A, TXNRD1, RPS4X, FAM117B, ARL6IP1, EGLN1, SEPTIN2, MCFD2, GCC2, HLA-A, SPDYA, CBX3, NDRG1, FXR1, ELP2, EIF4A1

Decreased expression (100):
DSCAM, GBE1, VCL, RPS2, HNRNPA2B1, MYH9, TPM4, MCL1, ITGA2, DSPP, PLAUR, SPTAN1, CLTC, MKI67, PATJ, NEBL, PRELID2, SPTBN1, CENPF, WWC2, ASPH, TMTC2, SMYD3, CTNNB1, CSNK1A1,
PARP4, EZR, ZSWIM6, LDLR, KDM4C, UTRN, WNK1, TJP1, VMP1, YWHAZ, AHNAK, TRIP12, SERPINB1, GPHN, DSG2, APBB2, HUWE1, ASPM, CALM2, RPS18, APP, BOD1L1, NCKAP1, MACF1, MDM2,
CTNND1, FZR1, SNX14, ITPKC, ANXA2, STAT1, ITGB1, SRSF4, MYCBP2, HMGCS1, PARD6B, NCOA3, MAP4, PPP6R3, CEMIP2, CRYBG3, AXIN2, MPRIP, TENM3, TNFRSF10B, KIAA1328, APLP2, H1-4, DOCK1, HADHA,
DUSP5, ACSL3, DYNC1H1, DIAPH2, DNMBP, GOLGB1, MAPK8, WDFY3, SETX, VPS13B, BNIP3L, ACTR2, ZFC3H1, IMMP2L, MYO9A, OS9, HOXB3, JAK1, PLEC, WWOX, MAGI3, RSPH3, FHIT, CHRM3, NRDC
